Organism: Homo sapiens
Source: Enrichr library LINCS L1000 Chem Pert
Set type: genes differentially expressed after treatment with a drug or compound
Resource: https://clue.io/

Up-regulated or higher (98):
- ACD (ACD shelterin complex subunit and telomerase recruitment factor)
- ACLY (ATP citrate lyase)
- ADRA1A (adrenoceptor alpha 1A)
- ASAH1 (N-acylsphingosine amidohydrolase 1)
- ASAP2 (ArfGAP with SH3 domain, ankyrin repeat and PH domain 2)
- ATXN10 (ataxin 10)
- B9D2 (B9 domain containing 2)
- CAPN6 (calpain 6)
- CCND2 (cyclin D2)
- CDH3 (cadherin 3)
- CEP104 (centrosomal protein 104)
- CEP57 (centrosomal protein 57)
- CEP76 (centrosomal protein 76)
- CREB1 (cAMP responsive element binding protein 1)
- DBI (diazepam binding inhibitor, acyl-CoA binding protein)
- DCAF11 (DDB1 and CUL4 associated factor 11)
- DPF2 (double PHD fingers 2)
- ERG (ETS transcription factor ERG)
- ETS1 (ETS proto-oncogene 1, transcription factor)
- EXOSC4 (exosome component 4)
- FASTKD5 (FASTK mitochondrial RNA regulator 5)
- FBXO9 (F-box protein 9)
- HACL2 (2-hydroxyacyl-CoA lyase 2)
- HMGA2 (high mobility group AT-hook 2)
- HSPG2 (heparan sulfate proteoglycan 2)
- HTR5A (5-hydroxytryptamine receptor 5A)
- HUNK (hormonally up-regulated Neu-associated kinase)
- HUS1 (HUS1 checkpoint clamp component)
- ID3 (inhibitor of DNA binding 3)
- IDH3A (isocitrate dehydrogenase (NAD(+)) 3 catalytic subunit alpha)
- IFNAR1 (interferon alpha and beta receptor subunit 1)
- IFT74 (intraflagellar transport 74)
- IFT81 (intraflagellar transport 81)
- IGFALS (insulin like growth factor binding protein acid labile subunit)
- IGHMBP2 (immunoglobulin mu DNA binding protein 2)
- IGKC (immunoglobulin kappa constant)
- IL16 (interleukin 16)
- INF2 (inverted formin 2)
- ING1 (inhibitor of growth family member 1)
- IQSEC3 (IQ motif and Sec7 domain ArfGEF 3)
- ITGA2B (integrin subunit alpha 2b)
- ITGB1BP1 (integrin subunit beta 1 binding protein 1)
- ITPR1 (inositol 1,4,5-trisphosphate receptor type 1)
- KATNA1 (katanin catalytic subunit A1)
- KBTBD2 (kelch repeat and BTB domain containing 2)
- KCNJ12 (potassium inwardly rectifying channel subfamily J member 12)
- KDM5B (lysine demethylase 5B)
- KEL (Kell metallo-endopeptidase (Kell blood group))
- KIAA0509
- KIF22 (kinesin family member 22)
- LMO4 (LIM domain only 4)
- LPCAT4 (lysophosphatidylcholine acyltransferase 4)
- LSM14A (LSM14A mRNA processing body assembly factor)
- MAPK14 (mitogen-activated protein kinase 14)
- MARS1 (methionyl-tRNA synthetase 1)
- MLEC (malectin)
- MPZL1 (myelin protein zero like 1)
- MTHFD2 (methylenetetrahydrofolate dehydrogenase (NADP+ dependent) 2, methenyltetrahydrofolate cyclohydrolase)
- MYCBP2 (MYC binding protein 2)
- NEU2 (neuraminidase 2)
- NOX4 (NADPH oxidase 4)
- NPAS2 (neuronal PAS domain protein 2)
- NPRL3 (NPR3 like, GATOR1 complex subunit)
- NR0B2 (nuclear receptor subfamily 0 group B member 2)
- NRP1 (neuropilin 1)
- NRXN2 (neurexin 2)
- NTRK2 (neurotrophic receptor tyrosine kinase 2)
- OASL (2'-5'-oligoadenylate synthetase like)
- OCEL1 (occludin/ELL domain containing 1)
- P2RY14 (purinergic receptor P2Y14)
- P2RY2 (purinergic receptor P2Y2)
- PATJ (PATJ crumbs cell polarity complex component)
- PCBD1 (pterin-4 alpha-carbinolamine dehydratase 1)
- PCNA (proliferating cell nuclear antigen)
- PDK3 (pyruvate dehydrogenase kinase 3)
- PHKA1 (phosphorylase kinase regulatory subunit alpha 1)
- PIP4K2A (phosphatidylinositol-5-phosphate 4-kinase type 2 alpha)
- PLCE1 (phospholipase C epsilon 1)
- PPP1CA (protein phosphatase 1 catalytic subunit alpha)
- PRPF4 (pre-mRNA splicing tri-snRNP complex factor PRPF4)
- RBKS (ribokinase)
- REEP4 (receptor accessory protein 4)
- SEC63 (SEC63 protein translocation regulator)
- SHTN1 (shootin 1)
- SYNRG (synergin gamma)
- TAF6 (TATA-box binding protein associated factor 6)
- TANC2 (tetratricopeptide repeat, ankyrin repeat and coiled-coil containing 2)
- TAPBPL (TAP binding protein like)
- TBC1D1 (TBC1 domain family member 1)
- TCP11L1 (t-complex 11 like 1)
- TERF1 (telomeric repeat binding factor 1)
- TJAP1 (tight junction associated protein 1)
- TM4SF1 (transmembrane 4 L six family member 1)
- UBE3C (ubiquitin protein ligase E3C)
- UBR7 (ubiquitin protein ligase E3 component n-recognin 7)
- USP15 (ubiquitin specific peptidase 15)
- WSB1 (WD repeat and SOCS box containing 1)
- ZNF33B (zinc finger protein 33B)

Down-regulated or lower (67):
ABHD5, ACADL, ADCY2, ADGRE5, ANKRD10, AP3S2, APBB2, ASAP3, ASGR2, ASS1, ATP9A, ATXN7L1, B3GALT1, BBX, BTBD3, CASP10, CCDC15, CCDC81, CCDC92, CEACAM5, CFLAR, CHI3L1, CHIC2, CIB2, CLNS1A,
CNOT6, COL5A3, COL8A1, CPS1, CPS1-IT1, CRYZL1, CTNNA1, CYLD, CYP2C9, DENR, DEPDC5, DHDDS, DHRS2, DLGAP1, DNAL4, DRAM1, DYNC2LI1, EAF2, EHD1, EIF1AX, ERG, FZR1, GAS8-AS1, GATA4, GDI2,
GHITM, HADHA, HEG1, KLHL21, MAPK13, MTCL1, PLP1, PLXNA1, PODXL, PUM2, RNASEH2A, SERPINB3, SLC38A6, SOX4, TNFRSF4, ZNF862, ZSCAN12

Gene list: CPC016 A549 6H-dapt-10.0
